Organism: Homo sapiens
Source: Enrichr library LINCS L1000 Chem Pert
Set type: genes differentially expressed after treatment with a drug or compound
Resource: https://clue.io/

Up-regulated or higher (76):
NQO2, KRT16, QKI, SOX11, DPT, ZYX, NPEPL1, RREB1, COCH, FBLN1, LOX, CYP3A7, ARHGAP19, MBNL1, GGCX, ZPBP, PDE4DIP, ITPKC, ICAM2, TAF1D, LIMCH1, PTMA, IFT46, ADCY2, HSPG2,
TM4SF1, ZRSR2, GNAT1, NPAS1, MRPL24, ADCK2, ALDH3A1, POLR1HASP, RETSAT, BCR, MYO10, IMPDH1, ZNHIT1, COPZ1, ZSCAN12, PRAMEF12, MLNR, ARHGAP22, ABHD5, ITGBL1, KIR3DL1, LSM14A, PATJ, ZNRF4, TMEM62,
CLOCK, FZD9, DLEC1, ATP6V0C, ZNF93, KRIT1, ALDH6A1, WSB2, NR0B1, POU3F2, PTPN21, HAX1, NPY, LRFN4, PRAMEF11, MFNG, GNAI3, TGM1, TCF20, WNT7A, KLRK1, ADARB1, SLC1A4, STUM, RPA1,
EID1

Down-regulated or lower (134):
IQCC CD58 HDGFL3 GP2 HECW1 KCNG1 CACYBP ZDHHC6 HADHA CATSPERZ ANXA11 NAXD ERGIC3 EML3 FKSG49 CASP2 GUF1 GNB5 CEP83 TMA16 ZSWIM1 ITGA2 CRB1 TXNDC9 MNAT1
IQGAP1 CD47 GNG5 NRIP1 CSTF1 USP14 SYNGR3 ARID5B CCT8L2 FCMR ZSCAN18 PSMD2 CLCA2 TMEM231 BNC2 MTF2 PIK3C2B CLUL1 TGFB1 HFE HLA-DOA ZSCAN2 COASY CCL18 SLC35F6
AKR1C3 DHRS2 GYS1 MBNL2 LDLR PIN1 CALM3 IGFBP1 KAZN BTD FBN2 SOCS2 ASCL1 FAM163A GRN DNAJC4 ATP5ME ZSCAN5A ARHGAP28 KIR3DX1 PGRMC1 ATXN10 C2 FAM120A COL8A1
PDPK1 COG7 TBP ERAP1 GM2A ZSCAN32 TLE1 CNOT4 CALM1 SLC25A14 FASTKD2 EPRS1 COQ8A BTG3 PTGER4 MRPS2 PHKB TMEM258 PSMC6 PPP1R17 FXYD5 C19orf53 PLSCR1 KPNA3 CA12
TARBP1 CACNB1 ATP5PO EMX1 CDK1 ITPR2 JPT2 CDK2 TUBB6 APBB2 LHCGR CHD9 DCHS1 ABHD2 KIF17 POP4 JADE2 ATF5 CYP2A7 SGCB AMZ2 DNAJC9 SPAG1 APOE ABCG4
CHN2 DSG2 MISP DPF2 PLS1 ICAM3 RAI14 ARTN ADAMTS9

Gene list: CPC014 PHH 24H-BRD-U51951544-10.0
